# A549 AMINOGLUTETHIMIDE 1ΜM 24H

Organism: Homo sapiens
Source: Enrichr library Sciplex Drug Perturbation Signatures 2025
Set type: genes differentially expressed after treatment with a drug or compound
Resource: https://jaspar.elixir.no/

Up-regulated or higher (499):
ABL2, ACLY, ACTG1, ACTN4, ADGRG6, ADNP, AGPAT5, AGPS, AHNAK2, AK1, AKR1B10, AKR1C3, ALDH1A1, ALDH3A1, ALG8, ALKBH1, ANKIB1, ANKRD11, ANKRD28, ANKRD33B, ANLN, ANP32B, ANXA1, ANXA7, AP2B1,
ARHGAP21, ARHGAP39, ARID1A, ARID1B, ARID2, ASAP1, ASCC3, ASH1L, ASPH, ASPM, ASXL2, ATAD5, ATL3, ATM, ATP5F1B, ATXN2, AUTS2, AVEN, BASP1, BAZ1B, BCAR3, BCL7A, BCOR, BFAR, BLM,
BRCA1, BRI3BP, BRIP1, C1RL, CADM2, CAMK2G, CAMSAP2, CANX, CAPRIN1, CAPZA2, CAV1, CBR1, CCDC88A, CCND1, CCND3, CCNT2, CCT7, CDC123, CDC27, CDC42BPA, CDC42SE2, CDK5RAP2, CDK6, CEBPZ, CELSR1,
CENPF, CENPP, CENPV, CEP128, CEP97, CFAP44, CHD1, CHD4, CKAP5, CLNS1A, CLTC, CMIP, CMSS1, CNKSR3, COA1, COL18A1, COX4I1, COX8A, CREB1, CREBBP, CRIM1, CTDSPL2, CTNNB1, CUEDC1, CUL3,
CYRIB, DCBLD2, DCUN1D4, DDX1, DDX18, DDX6, DEGS1, DENND5B, DIAPH1, DIDO1, DIP2B, DIPK1A, DLG1, DLGAP3, DLGAP4, DNAJC5, DNAJC9, DNM2, DOCK1, DOCK10, DOCK5, DPEP2, DPY19L1, DROSHA, DST,
DYNC1LI1, ECPAS, ECT2, EEF1D, EIF3H, EIF4B, EIF4G3, EIF5B, ELOVL5, EP300, EPB41L2, EPB41L5, EREG, ESYT2, EXOC4, EXT1, FAF1, FAM13B, FANCC, FANCI, FASN, FAT1, FBXO11, FBXO17, FBXO22,
FBXO38, FGFR1, FIGN, FLNA, FLNB, FNBP4, FOXK2, FTO, FXR1, FYCO1, GAPDH, GATAD2B, GCN1, GDI2, GFOD2, GLI2, GLIS3, GMPS, GNPDA1, GOLIM4, GPR39, GRB2, GSK3B, GTF2IRD1, GTF3C1,
GULP1, GUSB, HACD2, HADHA, HAUS6, HDAC3, HELLS, HIPK2, HMGA2, HMGB1, HNRNPA2B1, HNRNPD, HNRNPU, HSP90AA1, HSP90B1, HSPA5, HSPG2, HUWE1, IGF1R, IGSF11, ILF3, IPO9, IQCB1, IQGAP1, ITCH,
ITFG1, ITGB1, ITGB4, ITPR3, ITSN2, KANSL1, KAT6A, KATNBL1, KHDC4, KHDRBS1, KIAA1671, KIF20B, KIF21A, KIF24, KIRREL3, KNL1, KNTC1, KPNB1, KRIT1, KRT18, KRT7, KRT8, KRT81, KTN1, LARP4,
LASP1, LDHA, LGR4, LLGL2, LRIF1, LRIG1, LRRFIP1, LUZP1, MACF1, MAP1B, MAP3K8, MAP4, MARCHF7, MCM10, MCM4, MCMBP, MED13L, MED27, MEF2A, MEGF9, MFGE8, MGAT5, MGST1, MKI67, MKLN1,
MMS22L, MORC4, MPG, MPRIP, MRPS34, MRTFA, MSH2, MTCL1, MYCBP2, MYL6, MYO10, MYO1E, MYO5A, MYOF, N4BP2L2, NAP1L1, NARS2, NCAPG2, NDRG3, NEDD4, NEIL3, NEK6, NETO2, NIN, NKTR,
NOP56, NPAS2, NPLOC4, NR2C1, NRCAM, NRDC, NRG1, NSRP1, NT5C3A, NT5DC1, NTRK3, NUCKS1, NUMA1, NUP153, NUP160, NUP188, NUP205, NUP54, NUP62, NUP93, OTUD7B, P4HB, PA2G4, PACSIN2, PALB2,
PBK, PBX3, PCCA, PCSK6, PDCD6IP, PDS5A, PDS5B, PELP1, PGK1, PHF14, PHIP, PHLDB2, PIEZO1, PIR, PITPNA, PKN2, PKP4, PLD5, PLEC, PLEKHA7, PLEKHM3, PMEPA1, POLA1, POLA2, POTEF,
POU2F1, PPP2R2A, PPP3CA, PRICKLE2, PROCR, PRPF40A, PRR14L, PRRC2C, PSMA4, PSMC2, PSME3IP1, PTDSS1, PTK2, PTMS, PTPN11, PUM2, QSER1, RAB2A, RAB33B, RAD23B, RAP1GDS1, RARB, RBL1, RBM15, RBM28,
RDX, RECQL, RERE, REST, REV3L, RFWD3, RFX7, RHBDF2, RICTOR, RNASE12, RNGTT, ROCK2, RPL3, RPL37, RPLP2, RPS17, RPS2, RPS6KA3, RRP1B, RSF1, RTN4, RTTN, RUFY2, S100A10, S100PBP,
SBF2, SCLT1, SEC23IP, SEMA3C, SERINC1, SERPINE1, SETD2, SF3B1, SFT2D2, SGCD, SGCE, SH3RF1, SHANK2, SIPA1L3, SIVA1, SKAP2, SLC16A1, SLC25A15, SLC35F3, SLC39A10, SLC4A7, SLC6A4, SLC75A1, SLC7A5, SLIT3,
SMC4, SMCHD1, SMG6, SMIM44, SMYD4, SNX5, SOCS4, SOS2, SPC24, SPIDR, SPIRE1, SPTBN1, SRGAP1, SRGAP2, SSRP1, STAT1, STAT5B, STAU2, STK38L, SUPT16H, SYT1, TAF15, TAF3, TASOR2, TBC1D15,
TBC1D4, TBC1D5, TCOF1, TEAD1, TGFB2, TGFBI, TGFBRAP1, TIMD4, TK1, TKT, TLE1, TLK1, TLN1, TM9SF4, TMCC1, TMCO1, TMEM131, TMEM135, TMEM51, TMPO, TNS3, TOP2A, TOP2B, TPR, TPX2,
TRIP12, TRPC1, TRPM7, TTF2, TUBB, TUBD1, TUBGCP2, TYW1B, UBA2, UBB, UBE2D3, UBE2E2, UBE2G1, UBE2R2, UBE3C, UBE4B, UBTF, UBXN4, UGGT2, UQCRC1, URI1, USO1, USP13, USP15, USP48,
UTP20, VCL, VEZT, VIM, VPS53, VPS72, VTI1A, WDR62, WIPF1, WNK1, WWC1, WWOX, WWTR1, XPO4, YWHAB, YWHAG, ZC3H3, ZCCHC8, ZFP36L1, ZFR, ZMYND8, ZNF148, ZSWIM6, ZZEF1

Down-regulated or lower (500):
AAGAB, AARS1, ABCC1, ABCC2, ABCC3, ABCC4, ABI2, ABLIM1, ACVR1, ACYP2, ADAM17, ADAMTS10, AGAP1, AGFG1, AGR2, AGTPBP1, AHCYL1, AHI1, AKAP12, AKR1C1, AKT3, ALCAM, ANAPC10, ANAPC11, ANAPC16,
ANAPC5, ANK3, ANKRD27, ANO10, ANXA4, AOPEP, AP3B1, APP, ARF4, ARFGEF1, ARFGEF2, ARHGAP24, ARHGAP26, ARHGAP32, ARHGAP42, ARHGAP5, ARHGDIA, ARHGEF28, ARHGEF3, ARIH1, ARL15, ARL6IP5, ATE1, ATG10, ATP1B1,
ATP6V0A1, ATRX, ATXN3, AVPI1, BABAM2, BAIAP2L1, BECN1, BIRC6, BMPR1B, BSG, C5, CA12, CACNA1D, CACNA2D1, CALU, CAMKMT, CAPNS1, CARHSP1, CASC3, CASTOR2, CBL, CCAR1, CCDC57, CD151, CDC42BPB,
CDK19, CDKL5, CEACAM6, CEMIP2, CERS6, CFAP97, CLDN2, CLIP2, CLMN, CLU, CNTNAP3B, COBL, COPA, CP, CPNE8, CREB3L2, CRTC3, CSAD, CSDE1, CSPP1, CST3, CTSD, CTSL, CUX1, CYB5B,
CYP24A1, DAPK1, DCAF10, DDOST, DDX50, DENND1A, DHRS3, DHRS7B, DIAPH2, DKK1, DNAJC22, DSTN, DUSP16, DUSP4, EEIG1, EHBP1, EIF2S1, EIF3A, EIF4A1, ELF2, ELF3, ELL2, ELOC, EPB41L1, EPHX1,
EPS8, ERC2, ERRFI1, ETV4, ETV6, EVI5, EVL, FA2H, FAM107B, FAM177A1, FAM20B, FAM222B, FAU, FBH1, FBXL20, FBXO28, FER, FGB, FGFR4, FGG, FHIT, FILIP1, FN1, FNDC3B, FOSL1,
FOXO1, FOXP1, FUBP3, FUT8, GABPB1, GALM, GART, GCC2, GCLC, GDNF, GEN1, GFM1, GGNBP2, GMCL1, GMDS, GOLPH3L, GOSR1, GPATCH2L, GPC6, GPCPD1, GPRC5A, GPX2, GRAMD1A, GRIN2D, GRK5,
GSPT1, GSR, H1-10, HDAC8, HDLBP, HECTD4, HERC4, HEXA, HIP1, HP1BP3, HS2ST1, HSPA9, IGBP1, IGF2BP3, IL1R1, IQGAP2, IRS1, IRS2, ITGB5, ITM2B, ITSN1, JMJD1C, JUP, KDELR1, KDELR2,
KDM3B, KIF13A, KIF13B, KIFC3, KLF12, KLF5, KMT2C, KPNA6, KRCC1, KYNU, LDLRAD4, LGSN, LIMS1, LITAF, LMAN2, LPAR1, LPGAT1, LPP, LRBA, LRIG3, LRMDA, LRP10, LRP5, LRRK1, LTBP1,
LTBR, LUC7L, MACROD2, MAGI2, MAML3, MAP3K2, MAP3K20, MAP4K5, MAPK8, MARCHF5, MARCHF6, MARF1, MBD5, MBTD1, MBTPS2, MCU, MDM4, MED13, MED29, MFF, MGLL, MIER1, MINDY2, MISP, MLPH,
MON2, MORF4L2, MRPL13, MSI2, MTUS1, MUC5AC, MUC5B, MUSK, MYADM, MYO6, NBAS, NCOA1, NCOA3, NDFIP2, NDUFV3, NECTIN2, NEK1, NENF, NF1, NFAT5, NFATC2IP, NINL, NOSTRIN, NQO1, NR5A2,
NUFIP2, NUMB, OGA, OLA1, OPHN1, P3H4, P4HA1, PACS1, PAFAH1B1, PALLD, PALS2, PARN, PARP4, PAWR, PBRM1, PBX1, PCBP2, PCED1B, PCNX1, PCNX4, PDE10A, PDE4D, PDE7A, PDE8A, PDIA6,
PDK4, PDLIM5, PDXDC1, PHC3, PHF20L1, PI4KA, PKM, PLA2G4A, PLAUR, PLD3, PLEKHA1, PLEKHH2, PMS1, PMS2, PON2, PPCDC, PPP1R21, PPP1R9A, PPP4R1, PPP4R3A, PRKCA, PRKCE, PRKCSH, PRKD2, PROC,
PRPF3, PRPF38B, PSMA3, PSMD5, PTBP2, PTEN, PTGR1, PTPN12, PTPRK, PUS7, R3HDM1, R3HDM2, RAB1A, RAD23A, RALGAPA2, RAP1B, RARRES1, RARS1, RBFOX3, RBM39, RBM47, RC3H1, RC3H2, RESF1, RHPN2,
RIC1, RIN2, RIOK3, RNF13, RNF145, RNF149, RNF213, ROBO1, RORA, RPH3AL, RPL12, RPL13A, RPL15, RPL23A, RPL27A, RPL31, RPL36A, RPL4, RPL7A, RPLP0, RPLP1, RPS11, RPS15, RPS16, RPS18,
RPS19, RPS29, RPS3, RPS4X, RPS6, RPS7, RPS8, RPS9, RRBP1, RSL24D1, RSPRY1, SCAF8, SCD, SEC13, SEL1L3, SERINC5, SESTD1, SH3D19, SH3PXD2A, SH3RF2, SIK3, SINHCAF, SKIL, SLC12A2, SLC22A3,
SLC23A1, SLC25A21, SLC25A25, SLC38A2, SLC39A11, SLC9A8, SLTM, SMAD2, SMAD3, SMARCB1, SMIM14, SMOC1, SMOX, SNRPA1, SNX14, SON, SPAG9, SPATS2L, SPPL3, SQSTM1, SRPK2, SSH2, ST3GAL3, STK24, STK39,
STRN3, STX1A, STXBP5, SUPT6H, TAF1B, TALDO1, TANC2, TANK, TAOK3, TBC1D8, TBCA, TBK1, TBL1X, TC2N, TCF25, TENT2, TFCP2, TFG, TFPI, TGM2, TGOLN2, THRB, THSD4, THSD7A, TIMP1,
TLK2, TM4SF1, TM4SF4, TMEM123, TMEM156, TMEM245, TMOD3, TNPO1, TNRC18, TNRC6B, TOB2, TOM1L2, TP53, TPCN1, TPM4, TPT1, TRA2A, TRERF1, TRIO, TTC28, TTL, UBE3A, UBXN7, USP34, USP36,
USP8, VAC14, VMP1, WAC, WDFY2, WDR11, WDR12, WDR70, XBP1, YAF2, YAP1, YME1L1, YWHAZ, ZBTB20, ZC3H14, ZCCHC10, ZCCHC7, ZDHHC9, ZFAND3, ZFAND6, ZFHX3, ZNF280D, ZNF609, ZNF644, ZRANB3
